LJP009 A549 24H-GSK-1059615-3.33
Homo sapiens, Enrichr library LINCS L1000 Chem Pert

Set type: genes differentially expressed after treatment with a drug or compound
Resource: https://clue.io/

Up-regulated or higher (29):
- ABCC3 (ATP binding cassette subfamily C member 3)
- AGR2 (anterior gradient 2, protein disulphide isomerase family member)
- AMIGO2 (adhesion molecule with Ig like domain 2)
- CAMK2N1 (calcium/calmodulin dependent protein kinase II inhibitor 1)
- CD302 (CD302 molecule)
- CD44 (CD44 molecule (IN blood group))
- COL4A5 (collagen type IV alpha 5 chain)
- DKK3 (dickkopf Wnt signaling pathway inhibitor 3)
- EFEMP1 (EGF-like fibulin extracellular matrix protein 1)
- FILIP1L (filamin A interacting protein 1 like)
- IGBP1 (immunoglobulin binding protein 1)
- IGFBP7 (insulin like growth factor binding protein 7)
- IRS1 (insulin receptor substrate 1)
- IRS2 (insulin receptor substrate 2)
- JAG1 (jagged canonical Notch ligand 1)
- LETMD1 (LETM1 domain containing 1)
- MTMR11 (myotubularin related protein 11)
- NEDD9 (neural precursor cell expressed, developmentally down-regulated 9)
- NT5E (5'-nucleotidase ecto)
- NUAK1 (NUAK family kinase 1)
- OBSL1 (obscurin like cytoskeletal adaptor 1)
- POLD4 (DNA polymerase delta 4, accessory subunit)
- QARS
- SAMD4A (sterile alpha motif domain containing 4A)
- SLC12A2 (solute carrier family 12 member 2)
- SPATA20 (spermatogenesis associated 20)
- SPOCK1 (SPARC (osteonectin), cwcv and kazal like domains proteoglycan 1)
- SYT1 (synaptotagmin 1)
- TACSTD2 (tumor associated calcium signal transducer 2)

Down-regulated or lower (25):
- SHCBP1 (SHC binding and spindle associated 1)
- AURKA (aurora kinase A)
- MRPS30 (mitochondrial ribosomal protein S30)
- DBF4 (DBF4-CDC7 kinase regulatory subunit)
- SPINK5 (serine peptidase inhibitor Kazal type 5)
- PFN2 (profilin 2)
- PSAT1 (phosphoserine aminotransferase 1)
- MMP12 (matrix metallopeptidase 12)
- EIF1AX (eukaryotic translation initiation factor 1A X-linked)
- CCL2 (C-C motif chemokine ligand 2)
- TRIP13 (thyroid hormone receptor interactor 13)
- HSPA14 (heat shock protein family A (Hsp70) member 14)
- PHGDH (phosphoglycerate dehydrogenase)
- MCM10 (minichromosome maintenance 10 replication initiation factor)
- MAD2L1 (mitotic arrest deficient 2 like 1)
- POLE3 (DNA polymerase epsilon 3, accessory subunit)
- DTL (denticleless E3 ubiquitin protein ligase adapter)
- GINS1 (GINS complex subunit 1)
- ALDOA (aldolase, fructose-bisphosphate A)
- CDC6 (cell division cycle 6)
- LUM (lumican)
- EIF4EBP1 (eukaryotic translation initiation factor 4E binding protein 1)
- ODC1 (ornithine decarboxylase 1)
- OIP5 (Opa interacting protein 5)
- PDSS1 (decaprenyl diphosphate synthase subunit 1)
